# LJP006 HCC515 24H-WYE-125132-0.37

Organism: Homo sapiens
Source: Enrichr library LINCS L1000 Chem Pert
Set type: genes differentially expressed after treatment with a drug or compound
Resource: https://clue.io/

Up-regulated or higher (83):
- NEAT1 (nuclear paraspeckle assembly transcript 1)
- EIF3F (eukaryotic translation initiation factor 3 subunit F)
- HEY1 (hes related family bHLH transcription factor with YRPW motif 1)
- LETMD1 (LETM1 domain containing 1)
- NOP53 (NOP53 ribosome biogenesis factor)
- TNFAIP2 (TNF alpha induced protein 2)
- TPP1 (tripeptidyl peptidase 1)
- CAMLG (calcium modulating ligand)
- RPL36 (ribosomal protein L36)
- RPS4Y1 (ribosomal protein S4 Y-linked 1)
- MAGED2 (MAGE family member D2)
- TM4SF1 (transmembrane 4 L six family member 1)
- GOLGA8H (golgin A8 family member H)
- FMO2 (flavin containing dimethylaniline monoxygenase 2)
- ATP5MC2 (ATP synthase membrane subunit c locus 2)
- H2BC5 (H2B clustered histone 5)
- CIRBP (cold inducible RNA binding protein)
- ZNF185 (zinc finger protein 185 with LIM domain)
- SIDT2 (SID1 transmembrane family member 2)
- DCLK1 (doublecortin like kinase 1)
- IMPDH2 (inosine monophosphate dehydrogenase 2)
- POLR1D (RNA polymerase I and III subunit D)
- RGS10 (regulator of G protein signaling 10)
- ARMCX1 (armadillo repeat containing X-linked 1)
- SLC25A6 (solute carrier family 25 member 6)
- DDX17 (DEAD-box helicase 17)
- IGBP1 (immunoglobulin binding protein 1)
- SERINC3 (serine incorporator 3)
- DNTT (DNA nucleotidylexotransferase)
- RAP1GAP (RAP1 GTPase activating protein)
- PECAM1 (platelet and endothelial cell adhesion molecule 1)
- PLCB1 (phospholipase C beta 1)
- H2AC6 (H2A clustered histone 6)
- PPFIBP1 (PPFIB scaffold protein 1)
- KYNU (kynureninase)
- RRAGD (Ras related GTP binding D)
- RELB (RELB proto-oncogene, NF-kB subunit)
- RPS14P3 (ribosomal protein S14 pseudogene 3)
- CYP1B1 (cytochrome P450 family 1 subfamily B member 1)
- CCNG2 (cyclin G2)
- CD59 (CD59 molecule (CD59 blood group))
- NR3C1 (nuclear receptor subfamily 3 group C member 1)
- PDZK1IP1 (PDZK1 interacting protein 1)
- LXN (latexin)
- KLF6 (KLF transcription factor 6)
- CDKN2A (cyclin dependent kinase inhibitor 2A)
- EEF2 (eukaryotic translation elongation factor 2)
- ZNF91 (zinc finger protein 91)
- TXNIP (thioredoxin interacting protein)
- TFPI (tissue factor pathway inhibitor)
- IRF9 (interferon regulatory factor 9)
- POSTN (periostin)
- RSRP1 (arginine and serine rich protein 1)
- TRIM29 (tripartite motif containing 29)
- H2AC25 (H2A clustered histone 25)
- CCNG1 (cyclin G1)
- GRN (granulin precursor)
- HBP1 (HMG-box transcription factor 1)
- PIP4K2B (phosphatidylinositol-5-phosphate 4-kinase type 2 beta)
- CRIP1 (cysteine rich protein 1)
- SFRP4 (secreted frizzled related protein 4)
- SNHG32 (small nucleolar RNA host gene 32)
- TNFSF10 (TNF superfamily member 10)
- NPC1 (NPC intracellular cholesterol transporter 1)
- TSC22D3 (TSC22 domain family member 3)
- CST1 (cystatin SN)
- EIF3H (eukaryotic translation initiation factor 3 subunit H)
- CDH6 (cadherin 6)
- LGALS3 (galectin 3)
- PDGFC (platelet derived growth factor C)
- IDS (iduronate 2-sulfatase)
- PGLS (6-phosphogluconolactonase)
- EFNA1 (ephrin A1)
- FGF13 (fibroblast growth factor 13)
- JAM3 (junctional adhesion molecule 3)
- UCHL1 (ubiquitin C-terminal hydrolase L1)
- KLHL24 (kelch like family member 24)
- EIF4B (eukaryotic translation initiation factor 4B)
- WASL (WASP like actin nucleation promoting factor)
- DUSP6 (dual specificity phosphatase 6)
- LTBP3 (latent transforming growth factor beta binding protein 3)
- SCNN1A (sodium channel epithelial 1 subunit alpha)
- ZNF277 (zinc finger protein 277)

Down-regulated or lower (77):
TIMELESS TMEM158 S100A9 PLAC8 DTL FANCI FEN1 OIP5 CALR ALDH1A1 CXCL1 PKM MYB IGFBP3 CCT2 LUM MELK CHORDC1 CD24 ADAM9 CDC25A FADS1 GPER1 IDO1 MYBL2
PLA2G2A EREG ACAT2 RFC2 GBP1 EIF4E RFC3 ZWINT TMSB15A LSM5 MMP12 RAD51 GINS1 DNAJC9 RGS2 DNMT1 TUBB6 DCXR CCL2 SERPINE2 MCM6 ZNF395 TRIP13 ENAH NAT1
DDIT4 IGFBP2 KPNA2 FABP1 MCM10 TPSAB1 TUBB2A TUBG1 TNC CDK1 CDC6 RCAN2 PSPH KRT8 PCK1 SELENBP1 TPSB2 AREG CA2 MMP3 TFRC S100A8 ANP32E PBK SNRPA1
SEMA3C RRM2
